GSE131320 Ctrl-vs-IL-1OE 6Hr Hs Islet
Homo sapiens, Enrichr library Diabetes Perturbations GEO 2022

Study: GSE131320
Set type: genes differentially expressed in disease samples or models against controls
Resource: https://appyters.maayanlab.cloud/#/Gene_Expression_T2D_Signatures

Up-regulated or higher (216):
FUT6, RDH5, AFM, PRR15L, TMT1A, SHISA7, C4B_2, TMEFF2, OXGR1, AQP1, KCNJ13, UPB1, SLC6A4, SH3RF2, LDLRAD1, RXFP3, PPP1R1B, GIMAP1-GIMAP5, LGI2, CCDC154, RBBP8NL, KCNQ5, ABHD15, BIRC7, BCAT2,
NPR3, PCSK9, ESPNL, LRRC10B, IGSF21, EPN3, RAB3A, RFPL2, DDN, AVPR1A, PRLHR, LRRN4, ZFP57, CRH, SIGLEC11, RTN4RL1, SLC14A1, TEF, OTOP3, BCAS1, GJB1, ADGRG2, RAB26, EPHA4, FREM1,
FAM86B2, FHL5, IGF1, FAM171A2, PRR5-ARHGAP8, KCNN1, CPA4, RDH12, GPR62, TRIL, ANKRD23, HS6ST1, ANXA9, HRC, TRIM50, MESP1, KLHDC7A, SCNN1A, CD1D, GALR1, CD244, PSG3, ANKRD1, GPER1, TNNI3K,
RASGRF1, LRRC20, CCR8, ADGRG4, SLC3A1, BAAT, NPIPB6, ABCC6, CYP1A1, GSTA2, SFTA2, FGF1, CACNG1, RCOR2, TRIM46, TMEFF1, SLC25A34, ASCL2, CHAD, CYP4X1, CACNG4, JAKMIP1, KY, PLPPR5, TMEM72,
PLCB2, MAFB, IL4, CD200R1, COL26A1, PNMA3, MAPK15, HCN4, PPP1R14A, TMT1B, NHERF4, MRLN, TMEM74, FAM162B, MUC15, NKX6-3, AGR3, HMGCS2, CDK15, ADORA3, ARRDC4, ADRA2A, GPR179, PDZK1, SULT2B1,
DBP, CORO7-PAM16, CCDC3, RBPJL, ADGRG5, PRDM12, OR51E1, FAM20A, SEMA5B, HSPB7, IQCJ-SCHIP1, FAM13C, RHBDL1, TCP11X2, LEFTY1, ST6GALNAC1, PTGDR2, SLC6A19, KRTAP2-3, SGCZ, POTEJ, P2RY14, WFS1, GPR148, LRRC74A,
SPHKAP, LOXL4, TCEA3, SPTSSB, EDN3, DACT2, PADI1, CNGA1, PTF1A, CSDC2, TMEM52, SLC38A3, SYT8, APCDD1, EPHB6, WNT8B, MAFA, UGT2B15, PYROXD2, KCNJ4, PADI3, HIGD1B, TRIM55, AQP8, PLPPR4,
TUBB4A, NMUR1, ANPEP, PLCE1, RNF224, SFTPC, CBY3, PNLIPRP2, VTCN1, PTH1R, KIF12, KCNK16, AMHR2, LRP5, PDLIM2, HLA-DRB5, ASPN, IL5RA, PSG8, CLEC3A, G6PC2, THPO, NEXN, DAAM2, ADORA1,
SFRP5, PHOSPHO1, SYNDIG1, GSTA1, GATM, GGT6, ADH1C, HEPACAM2, ACSM3, ASXL3, PSCA, KRT79, CD5, GALNT5, JAML, SYNDIG1L

Down-regulated or lower (233):
CCL7, EXOC3L4, TRIM15, ENKUR, SAA2, POU2F2, IL7, IL18BP, NEURL3, SLC39A14, SOAT2, SPRR2D, SOCS1, GBP5, NNMT, CCNA1, SCN7A, CFHR3, HS3ST1, IL17RB, MMP1, CA8, TNF, HAS1, IL4I1,
HTN1, ICAM1, SPX, PTGS2, CYP2C9, FGA, KCNN3, ICAM5, IL11, TNFSF15, LAMP3, IP6K3, TREM1, SPRR1B, NIPAL4, NETO1, PI15, IL19, EHD1, TNC, RNF144B, DEFB4A, CCL3L3, SLC24A2, LRRC37A,
IL33, NCCRP1, CASP5, KCNN2, MMP10, IL1A, PAEP, WNT2, SLC5A8, CXCL3, MYB, SP6, GPR84, ZC3H12A, BIRC3, CCL3, PI3, ARHGEF35, PTX3, PDPN, IL23A, INHBA, INSL4, SLC5A5, CLIC5,
HTN3, NFKBIA, CA5B, SPRR2A, CXCL2, CPXM1, DDIT4L, KMO, IL1B, SOCS3, MEDAG, RAET1L, TMEM154, KCNA2, CLEC4E, RND1, CD274, HCAR2, LBP, GK, SELE, HAS2, MT2A, G0S2, BBC3,
SEMG1, DMBT1, EBI3, SAA1, PROKR2, SERPINB3, MMP12, TNFSF18, TIFA, CXCL6, ASB2, TRIM31, STMN4, IL6, PTAFR, VNN1, MOGAT2, SNPH, OXTR, TSLP, BATF3, DEFB4B, STX11, CXCL10, BAALC,
NOD2, FEZ1, KRT6B, S100A3, CLEC2D, NCOA7, GFPT2, TNFAIP3, TNIP3, IL36G, NAMPT, FFAR2, CD48, ICOSLG, CCL8, C2CD4A, GJB2, EPS8L3, CYP24A1, GPR37L1, SLC19A3, RAD21L1, FGG, AMBN, STEAP1,
PAPPA, CCL5, DNTT, RELB, IL20, TNFAIP2, NFKBIZ, MAP3K8, GPR85, TAAR1, NDP, DCLK3, PHF24, CX3CL1, ADAMTS9, ZACN, CEBPD, ORM1, LIF, BCL2A1, CSF3, TNFRSF11B, CCL1, GLYATL1, TNFRSF9,
GCNT3, ANKRD36C, CCL2, MMP3, TRIM36, CCL20, CD83, IL17C, CXCL8, CSF1, BATF2, FGB, CXCL5, IL24, BMP3, SOD2, SLC30A2, CASP4, NOS2, SDR16C5, KLHDC7B, FGF2, CCL11, IDO1, RHCG,
ICAM4, SLC17A2, LYN, PRG4, FCAMR, BPIFA1, C2CD4B, CCL19, TNFRSF18, SLAMF1, IL7R, SLC6A14, SLC26A4, CXCL1, NFKB2, SERPINB7, CSF2, CP, HILPDA, CD40, AQP9, SNCAIP, IL12B, CCL4, IER3,
MFSD2A, AANAT, S100A7, IRAK2, PIM2, IL18R1, TACR1, SERPINB4
